# CB-59-FD39_1uM

Organism: Homo sapiens
Source: Harmonizome dataset NIBR DRUG-seq U2OS MoA Box Gene Expression Profiles
Set type: drug perturbation
Association: gene-drug perturbation associations by differential expression of gene following drug perturbation
Measurement: gene expression by RNA-seq

Dose=1uM, NS3763, iGluR5 (GluK5) Antagonists targeting GRIK1 (Novartis, 4359312)

Increased expression (1):
- ALDH7A1 (aldehyde dehydrogenase 7 family member A1)

Decreased expression (1):
- ZNF853 (zinc finger protein 853)

Link: https://pubchem.ncbi.nlm.nih.gov/compound/4359312
